# MGS708 Murine age10wk heart Sirt1 overexpression v WT GSE33101

Organism: Mus musculus
Source: Enrichr library SysMyo Muscle Gene Sets
Set type: genes differentially expressed in disease samples or models against controls
Resource: http://sys-myo.rhcloud.com/

Down-regulated or lower (130):
- Tecr (trans-2,3-enoyl-CoA reductase)
- Plin3 (perilipin 3)
- Tmem150a (transmembrane protein 150A)
- Herpud1 (homocysteine-inducible, endoplasmic reticulum stress-inducible, ubiquitin-like domain member 1)
- Nudt7 (nudix hydrolase 7)
- Gpd1 (glycerol-3-phosphate dehydrogenase 1 (soluble))
- Bdh1 (3-hydroxybutyrate dehydrogenase, type 1)
- Mybpc2 (myosin binding protein C, fast-type)
- Gmpr (guanosine monophosphate reductase)
- Lipt2 (lipoyl(octanoyl) transferase 2 (putative))
- Il15 (interleukin 15)
- Cnksr1 (connector enhancer of kinase suppressor of Ras 1)
- Meig1 (meiosis expressed gene 1)
- Tmod4 (tropomodulin 4)
- Mamstr (MEF2 activating motif and SAP domain containing transcriptional regulator)
- Spa17 (sperm autoantigenic protein 17)
- Egf (epidermal growth factor)
- Fam131a (family with sequence similarity 131, member A)
- Tmem52 (transmembrane protein 52)
- Fbp2 (fructose bisphosphatase 2)
- Reep6 (receptor accessory protein 6)
- Sh2d4a (SH2 domain containing 4A)
- Dcakd (dephospho-CoA kinase domain containing)
- Cmbl (carboxymethylenebutenolidase homolog)
- Cpt2 (carnitine palmitoyltransferase 2)
- Aqp8 (aquaporin 8)
- Fam241b (family with sequence similarity 241, member B)
- Pigyl (phosphatidylinositol glycan anchor biosynthesis, class Y-like)
- Cyfip2 (cytoplasmic FMR1 interacting protein 2)
- Npepl1 (aminopeptidase-like 1)
- Homer2 (homer scaffolding protein 2)
- Snrpn (small nuclear ribonucleoprotein N)
- Sgca (sarcoglycan, alpha (dystrophin-associated glycoprotein))
- Rom1 (rod outer segment membrane protein 1)
- Nudt8 (nudix hydrolase 8)
- Ptpn3 (protein tyrosine phosphatase, non-receptor type 3)
- Gpt (glutamic pyruvic transaminase, soluble)
- Apbb1 (amyloid beta precursor protein binding family B member 1)
- Cdk18 (cyclin dependent kinase 18)
- Abhd1 (abhydrolase domain containing 1)
- Mterf2 (mitochondrial transcription termination factor 2)
- Pex19 (peroxisomal biogenesis factor 19)
- Dgat2 (diacylglycerol O-acyltransferase 2)
- Fhit (fragile histidine triad gene)
- Rorc (RAR-related orphan receptor gamma)
- Fah (fumarylacetoacetate hydrolase)
- Krt222 (keratin 222)
- Plin4 (perilipin 4)
- Siae (sialic acid acetylesterase)
- Ctf1 (cardiotrophin 1)
- Shld1 (shieldin complex subunit 1)
- Gnb3 (guanine nucleotide binding protein (G protein), beta 3)
- Svip (small VCP/p97-interacting protein)
- Pdk4 (pyruvate dehydrogenase kinase, isoenzyme 4)
- Dglucy (D-glutamate cyclase)
- Mrgprh (MAS-related GPR, member H)
- Acy3 (aminoacylase 3)
- Kcnip2 (Kv channel-interacting protein 2)
- Tesc (tescalcin)
- Metrn (meteorin, glial cell differentiation regulator)
- Asb5 (ankyrin repeat and SOCs box-containing 5)
- Crybb1 (crystallin, beta B1)
- Extl1 (exostosin-like glycosyltransferase 1)
- Med16 (mediator complex subunit 16)
- Slc46a3 (solute carrier family 46, member 3)
- Atp6v0e2 (ATPase, H+ transporting, lysosomal V0 subunit E2)
- Nherf4 (NHERF family PDZ scaffold protein 4)
- Grm1 (glutamate receptor, metabotropic 1)
- Ces1d (carboxylesterase 1D)
- Mtln (mitoregulin)
- Cyp2b10 (cytochrome P450, family 2, subfamily b, polypeptide 10)
- C030014I23Rik (RIKEN cDNA C030014I23 gene)
- Gpt2 (glutamic pyruvate transaminase (alanine aminotransferase) 2)
- Lypd2 (Ly6/Plaur domain containing 2)
- Epdr1 (ependymin related 1)
- Slc36a2 (solute carrier family 36 (proton/amino acid symporter), member 2)
- Fam229b (family with sequence similarity 229, member B)
- Glul (glutamate-ammonia ligase)
- Plaat1 (phospholipase A and acyltransferase 1)
- Gstk1 (glutathione S-transferase kappa 1)
- Ankrd9 (ankyrin repeat domain 9)
- Ldaf1 (lipid droplet assembly factor 1)
- Grhpr (glyoxylate reductase/hydroxypyruvate reductase)
- Crhr2 (corticotropin releasing hormone receptor 2)
- Dapk1 (death associated protein kinase 1)
- Oplah (5-oxoprolinase (ATP-hydrolysing))
- Ptp4a3 (protein tyrosine phosphatase 4a3)
- Abhd18 (abhydrolase domain containing 18)
- Thrsp (thyroid hormone responsive)
- Gm15743 (predicted gene 15743)
- Casq1 (calsequestrin 1)
- Eci2 (enoyl-Coenzyme A delta isomerase 2)
- Slc38a3 (solute carrier family 38, member 3)
- Enho (energy homeostasis associated)
- Dnai1 (dynein axonemal intermediate chain 1)
- Tm7sf2 (transmembrane 7 superfamily member 2)
- Efnb3 (ephrin B3)
- Pex11a (peroxisomal biogenesis factor 11 alpha)
- Npc1 (NPC intracellular cholesterol transporter 1)
- Ptgds (prostaglandin D2 synthase (brain))
- Lgi1 (leucine-rich repeat LGI family, member 1)
- Arhgef19 (Rho guanine nucleotide exchange factor 19)
- Mtrf1l (mitochondrial translational release factor 1-like)
- Sox6os (SRY (sex determining region Y)-box 6, opposite strand)
- Nudt14 (nudix hydrolase 14)
- 1810021B22Rik (RIKEN cDNA 1810021B22 gene)
- Nlrx1 (NLR family member X1)
- Acta1 (actin alpha 1, skeletal muscle)
- Zfp799 (zinc finger protein 799)
- Gpr27 (G protein-coupled receptor 27)
- Kcnn1 (potassium intermediate/small conductance calcium-activated channel, subfamily N, member 1)
- Ephx2 (epoxide hydrolase 2, cytoplasmic)
- Trim7 (tripartite motif-containing 7)
- Pgm2 (phosphoglucomutase 2)
- Trabd2b (TraB domain containing 2B)
- Vwa8 (von Willebrand factor A domain containing 8)
- Csdc2 (cold shock domain containing C2, RNA binding)
- Aamdc (adipogenesis associated Mth938 domain containing)
- Zfp605 (zinc finger protein 605)
- Mpnd (MPN domain containing)
- Hnmt (histamine N-methyltransferase)
- Wnk4 (WNK lysine deficient protein kinase 4)
- Neurl2 (neuralized E3 ubiquitin protein ligase 2)
- Abca2 (ATP-binding cassette, sub-family A member 2)
- Slc17a7 (solute carrier family 17 (sodium-dependent inorganic phosphate cotransporter), member 7)
- Snai3 (snail family zinc finger 3)
- Itgb1bp2 (integrin beta 1 binding protein 2)
- Echdc2 (enoyl Coenzyme A hydratase domain containing 2)
- Dnajb5 (DnaJ heat shock protein family (Hsp40) member B5)
- Acsm5 (acyl-CoA synthetase medium-chain family member 5)

Study: GSE33101
